# lymphocytic choriomeningitis virus_mouse_spleen_GDS4556_microbe:99

Organism: Mus musculus
Source: Enrichr library Microbe Perturbations from GEO
Set type: genes differentially expressed after infection
Resource: http://www.ncbi.nlm.nih.gov/geo/

Up-regulated or higher (424):
Zfas1, 1700048O20Rik, Ifit1bl2, 2610318N02Rik, 2610524H06Rik, Pclaf, 3830403N18Rik, Speer1m, A2m, A530064D06RIK, Coxfa4l3, Abcb1b, Acod1, Ada, Adap1, AI607873, Aldh3b1, Alg6, Alpl, Ankrd55, Anxa1, Anxa2, Aoah, Apobec2, Arhgef12,
Arhgef37, Atf3, Atp10a, Atp8b4, Batf, Batf2, BC005685, BC023105, BC147527, Bcap29, Bcat1, Bhlha15, Brip1, Bspry, Bub1, Bub1b, Sp140l2, Cip2a, C3ar1, C5ar1, Calhm6, Ca13, Ca5b, Casp1, Casp12,
Casp3, Casp4, Ccl2, Ccl3, Ccl7, Ccl8, Ccn1, Ccnb1, Ccr1, Ccr2, Ccr5, Cd160, Cd200r4, Cd274, Cd300lf, Cdc20, Cdca2, Cdca5, Cdh17, Cdkl3, Cdkn1a, Cenpi, Cenpn, Cep55, Cep57l1,
Cfb, Chi3l1, Chil3, Ckap4, Cks1b, Clec12a, Clec4a3, Clec4d, Clec4e, Clec5a, Clec7a, Cmc1, Cmss1, Cpxm1, Creld2, Csf3r, Cst7, Ctla2a, Ctla2b, Ctsg, Cxcl10, Cxcl11, Cxcl5, Cxcl9, Cxcr3,
Cysltr1, Dcun1d5, Ddias, Ddx60, Derl3, Dhfr, Dhx58, Dnajb11, Dnajc15, Dram1, Eaf2, Edem1, Edem2, Ell2, Eme1, Emp1, Endou, Entpd1, Epcam, Ergic1, Erv3, Exo1, F10, Fabp7, Fancb,
Fcgr1, Fcgr4, Ffar2, Fgl2, Folh1, Galns, Gbp11, Gbp2, Gbp2b, Gbp3, Gbp4, Gbp5, Gbp6, Gbp7, Gbp8, Gbp9, Gca, Gdap10, Gem, Ggh, Gla, Glipr2, Glrx, Gm12185, Gm12250,
Morrbid, Gvin2, Gm4841, Iigp1c, Cstdc4, Gm8096, Sirpd, Lilrb4b, Gpm6a, Gpnmb, Gpr141, Gpr160, Gpr31b, Gpr55, Gk, Gzma, Gzmb, Gzmk, H2-T10, H2-T22, Has2, Hdc, Hddc2, Hells, Hk3,
Hmmr, Hpse, Hspa13, Ifit3b, Idh3a, Idi1, Ifi205, Ifi44, Ifi47, Ifih1, Ifit1, Ifit2, Ifit3, Ifng, Igh-VX24, Ighg3, Ighv1-53, Ighv1-72, Ighv14-2, Igk-V28, Igkv4-55, Igkv5-43, Igkv6-20, Igkv6-23, Igkv8-19,
Igkv8-30, Iigp1b, Il12rb1, Il12rb2, Il15ra, Il18r1, Il18rap, Il1r2, Il1rn, Il33, IL1F9, Il6, Il9r, Impa2, Insl6, Ipmk, Irf1, Irf7, Irgm1, Irgm2, Itgam, Jchain, Kcne4, Kif20b, Kif2c,
Klra2, Klra20, Klrc1, Klrc2, Klrc3, Klrg1, Klrk1, Knstrn, Lacc1, Lap3, Lgals1, Lgals3, Lilrb4a, Lman1, Lmnb1, LOC435333, LOC637260, Lrrc40, Lrrc59, Ly6c1, Ly6i, Ly6a, Mad2l1, Magohb, Manea,
Mastl, Mcpt8, Mcub, Melk, Mfsd2a, Milr1, Mlkl, Mmp13, Mmp3, Mmp8, Ifi211, Mospd2, Mphosph6, Mrgpra2a, Ms4a3, Ms4a4a, Ms4a4d, Ms4a6b, Ms4a6c, Ms4a6d, Ms4a7, Msr1, Msrb1, Mtfr2, Mx1,
Mybl1, Mzb1, Naa20, Nampt, Ncapg, Nek2, Nkg7, Nlrc5, Nlrp1c-ps, Nmi, Nudcd2, Nuf2, Nup37, Oas1a, Oas2, Oas3, Oasl1, Oasl2, Ocstamp, Oosp1, Osbpl3, Parp12, Pdcd1, Pde7b, Pdia6,
Pdss1, Pecr, Pfkp, Pgk1, Pgm3, Phf11a, Phf11d, Phf19, Pik3r6, Pla2g4a, Pla2g7, Plau, Plin2, Plk1, Plpp5, Pole, Pon3, Pop4, Ppa1, Ppp2r3c, Prdm1, Prdx4, Prr11, Prrg4, Prtn3,
Psat1, Psmb9, Ptafr, Ptgr1, Ptgs2, Pycr1, Ifi213, Qpctl, Rad51, Raet1b, Raet1d, Retnlg, Rexo2, Rfc3, Rfc4, Rfc5, Rgs1, Rilpl2, Rtp4, Fam72a, S100a4, S100a6, S100a8, S100a9, Sdc1,
Sdf2l1, Sec11c, Sec24d, Serpina3f, Serpinb10, Serpinb9, Serpinb9b, Serpine1, Sgo2a, Sh2d1a, Shcbp1, Ska3, Slamf8, Slc31a1, Slc66a3, Slc7a11, Slfn1, Slfn3, Slfn4, Slfn8, Smpdl3b, Snx10, Socs1, Sp140, Speer3,
Spon1, Spp1, Srprb, St14, Stfa2, Stk39, Sytl3, Tarm1, Tbx21, Tcrb-J, Tfec, Tgtp1, Ticrr, Tigit, Timcc, Timp1, Tktl1, Tlr13, Tmem106a, Tmem171, Tmem67, Tmem97, Tnc, Tnfrsf17, Tnfrsf9,
Tnfsf10, Tppp3, Tram2, Trem3, Trip13, Tslp, Ttc39c, Ttk, Txndc11, Txndc5, Ubd, Upp1, Usp18, V165-D-J-C mu, Vcan, Vcpkmt, Wars1, Wfdc17, Xbp1, Xcl1, Xdh, Zbp1, Zbtb32, Zdhhc2

Down-regulated or lower (176):
Prxl2a, Flt3, Tstd2, F930017D23Rik, Tmcc2, Cd209b, Ranbp10, Ackr1, Plek2, Ctse, Hpgd, Trf, Ermap, Bpgm, Aqp1, Kcnj16, Cecr2, Dpt, Tfrc, Rhag, Mgst3, Serpina3c, Fhdc1, Hbb-b1, Tfdp2,
Ca1, Ccr9, Trim58, Inhca, Trim10, Abcb4, Rgs13, Spire1, Aldh1a1, Gata1, Mrc1, Adipoq, Kit, Klri1, Adam23, Cdo1, Mgll, Gch1, Gcsam, Vopp1, Pon1, Trat1, Slc22a23, Clec9a, Marchf8,
Serpina3n, Ces1d, Retn, Fn3krp, Slc6a20a, Gpx3, Fcna, Snca, Thrsp, St3gal5, Ccl21f, Ache, Cd40lg, Cfd, Pcolce2, Cpox, Igfbp5, Siglech, Rhd, Mageb16-ps1, Slc4a1, Nqo1, Cd163, Kel, Abca9,
Abcb10, Cdr2, Scn7a, Epb42, Klf1, Dhrs11, Itgae, Mmp12, Abcg2, Hba-a1, Cd4, Slc38a5, Tlcd1, Add2, Abcg4, Cyp2e1, Cxcl12, Slc6a9, Cd209d, Adamdec1, Fbxo30, Pdzk1ip1, Rsad2, Tspo2, Ahsp,
Ces2g, Cd209a, Anpep, Gsta3, Tspan8, Uros, Npy1r, C1qtnf12, Il7r, Ppp1r15a, St8sia1, Slc25a37, Hemgn, Gfi1b, Ccr3, Hbb-bt, Ca2, Nxpe2, Slc16a10, Clec4a4, Gabrq, Pkhd1l1, Gypa, Ift80, Spta1,
Fn3k, Slc43a1, Fech, Sptb, Penk, C6, Lrat, Epor, Gclm, Cldn13, Ltbp4, A530021J07Rik, Ypel4, Sox6, Fam220a, Slc15a2, Alas2, Paqr9, Ghr, Mfsd2b, Fcamr, Mboat2, Tspan33, Slc14a1, Dnajb3,
Mir144, Itgad, Specc1, Adgrl3, Gpd1, Gstm5, Ca3, Pip5k1b, Cidec, Rtn1, Sowaha, Pklr, Btnl10, Slc25a21, Chac2, Ogn, Gm4956, Hmbs, Cox11, Tlcd4, Ank1, Fabp4, Prkar2b, Gpr141b, Apol7c,
Ube2o

Study: GDS4556
